SARS-dORF6_84Hour_23935999_GSE47962
Homo sapiens, Harmonizome dataset GEO Signatures of Differentially Expressed Genes for Viral Infections

Study: GSE47962
Link: http://www.ncbi.nlm.nih.gov/geo/query/acc.cgi?acc=GSE47962
Set type: virus perturbation
Association: gene-virus associations by differential expression of gene following viral infection
Measurement: gene expression by microarray

Increased expression (300):
ZNF276, LONRF3, NOPCHAP1, POLR1F, FDPS, BOD1, CCDC142, MIS12, HOMEZ, RAB43, ATG16L2, SLC35D1, POGLUT1, ARFGAP3, NME1, SPRYD4, NEAT1, CLN3, CARD19, SYNGR2, GK5, GET4, MITD1, DNAJC27, DERL1,
PIGW, TENT4B, CWC25, CYP2D6, TRMT44, TRIM4, EPB41L4A-AS1, CSRP2, NEU1, PTCD3, ZBTB17, UBE2F, FEM1A, BCL3, SYCP2, KRABD5, CYBC1, ASH1L-AS1, HINT3, TMEM80, EGF, DIMT1, NLGN2, FOXK2, OFD1,
UQCR10, B4GALT3, TNPO1, HSD17B7P2, AKIRIN1, SQSTM1, SH3TC1, C6orf120, ANAPC10, ZNF627, DENND2D, ITIH4, GOLGA5, PRORSD1P, DUSP12, NEURL2, PIP4P1, EMC7, YARS2, VEGFA, PLAAT4, ZNF619, HERC6, PLA2G3, NDUFAF6,
BCL2L14, TLE6, SAT1, EIF2B3, ENGASE, AFG3L1P, ZBED1, FASTKD5, ARFGEF2, TMEM41A, LPIN2, RPUSD4, WDSUB1, TAF9, ARL14EP, LOC728323, VPS26C, IER5L, SAP30BP, TST, WWP2, SLC25A35, LOC220729, P2RX4, GSTO1,
PIGL, DLST, RBCK1, BID, COX6C, PTPN2, USP35, ZNF552, ZNF394, NOMO1, MSMO1, FBXO33, DUSP4, PPIB, PSMA7, AKAP8L, AHCYL2, SAMTOR, CYP51A1, FAM209A, SLC37A1, PCK2, ADAR, PHKG2, SETD6,
AIMP2, WBP2, LOC399491, DDIT4, CTSC, BCAP29, ARNT2, SIRT4, FAM91A1, ZNF628, ALS2CL, MMAA, MOSMO, LUC7L, LAT, MUC5AC, USP31, PARP3, ZNF692, RICTOR, FAM162A, TCEANC, TMED5, TMPRSS4, CDC42EP2,
MR1, MED7, EPC1, EFNA1, CC2D1B, DHX35, CRB3, SAMD14, GPHRB, YRDC, XIAP, ARHGEF5, AP5Z1, HLA-E, ATAD3B, GTF2IRD1, CELF6, AHI1, TIMM17A, PLEKHF2, GRPEL1, ING1, IGFBP3, GNPTG, CCT6A2P,
EIF2B2, DOK3, TESK1, DNAJC14, NXT1, HSD17B7, LRRC37B, KPNB1, MAPK14, NOX1, TSC22D1, RPTOR, MKRN1, MARVELD3, USP54, RHBDD3, ZNF324, BCS1L, RNF41, ITPRID2, RLF, TMEM268, ROBO3, GTPBP4, GKAP1,
TRIM25, ATP6V1G1, IFI44L, ZNF8, SHISA5, NEURL4, BBX, DDX39A, FBXW5, H3C8, FAM215B, LONP1, DOLK, KIFC3, SENP5, HES1, SLC9A8, PSEN1, BTN3A2, KANSL2, FEM1B, CDV3, RPL36A, TSR1, IRAK3,
SIAH2, APOL6, RAB5A, RAB24, SLC30A1, ASPHD2, IL15RA, RPS6KB1, HELQ, ZBTB48, LRRC8E, CPNE8, MTF2, SLC25A52, IFITM3, FCHSD2, ABCA7, MLPH, SLC38A7, ARMC5, NAA35, SECISBP2, LYSMD2, THAP6, ARPC5L,
RALGAPA1, PPM1K, FAM120AOS, PFDN2, MAN2A2, DDX28, LIMD1, ENOSF1, IL17C, LYPLAL1, AP4B1, STARD4, IFI27L1, LOC407835, TIPARP, SLC25A4, CXCL17, HOOK2, ZNF410, PWWP2A, NLRC5, MRPL22, EME2, PILRA, GLRX,
CFHR3, ATP6V0A2, ELF3, PARD3B, BSDC1, HEXD, MRPL58, IFIT1, UQCRFS1, SFR1, PI4KA, PPIL2, DDX55, IRF1, TRIM41, TCTN3, BRD9, MID2, HLA-A, HERC5, PSMB7, ZDHHC6, LINC02716, HAPSTR1, TOP3B

Decreased expression (300):
KRT10, MAPKAPK2, TRERF1, CHCHD1, DNAJC3-DT, CDS2, UACA, DNAAF2, AIDA, TOR1AIP2, RAB6A, MRPS9, LYRM7, PTBP3, ATXN7L3B, VTI1B, MBOAT2, PARS2, ZSWIM9, SKP1, NDFIP2, SEPHS1, MAP7D3, PPFIBP1, ARL2BP,
RBSN, NIN, DPY19L1, SLC35B4, GALNT1, DHFR2, HOTTIP, CAPRIN1, H3-3A, CBX1, AMFR, PRSS12, PIGK, KCMF1, CDC42EP5, RNF2, ANAPC4, SEPTIN2, ALG10, IFT20, GUF1, PURB, PIBF1, NAAA, DERA,
NAA30, NUDT3, TERF1, IP6K2, LINGO1, R3HDM1, EAPP, QSER1, ZBED4, BMP8B, QNG1, PARD6G, NEK1, SGK3, ZFYVE16, RELA, LMTK3, ARL5A, SOX17, TMEM248, TFCP2, SEPTIN8, STAM, RPRD1A, AHNAK,
IMPACT, OTUD5, CCDC28B, CPSF3, USP45, G3BP2, FBXL20, GNL1, LRP11, SDF4, NFU1, CAMLG, CCDC82, SGMS1, HTRA1, UBR5, PTEN, STAM2, SKA2, SNRPG, UBXN7, UBE2D2, CARD10, RAD21, HMGN2,
TMEM218, VKORC1L1, RAB14, YLPM1, SSB, PCOLCE, BMF, IGSF9, IGSF3, GFM2, NSD1, FAM234B, DDX23, WDR7, TMEM158, FKBP5, RLIM, MTAP, PCGF3, DLEU1, DCAKD, TMEM109, TRMT1L, SPTAN1, EPOP,
RNF6, CRLF3, DOK4, PFN2, FURIN, EEF1AKMT2, NAP1L1, INTS8, HNRNPUL2, RAC1, GDI1, WDR5B, VPS37C, BICD2, KTN1, RERE, GTF2I, CARD6, HADHB, STMP1, RTF1, SND1, ZNRF2, SMG6, CMTM6,
HS2ST1, STYX, R3HDM2, ABHD6, MUC1, HMGN2P46, GEMIN4, MZT1, RRS1, HARS1, DDX6, FBXL17, DENND1A, JRKL, THRAP3, PGM2, LINC00665, LAD1, PDCL, ZNF579, HSD11B1L, PPDPF, ATXN3, CBX3, FANCL,
RAP1GDS1, EFTUD2, CNOT10, COL4A5, FBRSL1, CIT, MAP4K2, KCNJ5-AS1, UEVLD, CBLL1, EFNB1, ANK3, MEGF8, MTA3, CAST, DHRS4-AS1, PFAS, ZNF706, SMC6, GID8, RXRA, CBX5, PCM1, CERT1, PAX5,
ZC3H8, TMEM209, ATP6V1E2, ARB2A, SART3, SLC27A3, EIF4EBP2, FN3KRP, FZR1, VAMP7, NCBP2, WDR44, SINHCAF, LIG1, CAMK2G, VDAC3, GOLGA2P5, CARNMT1, WBP11, TMPRSS2, UBE2K, ELP4, SPOPL, MTFR1, SHQ1,
SNX33, TM9SF2, CHP1, HAUS2, CETN3, SLC16A2, KIAA0586, RPRD2, PLSCR4, EEF1B2, ERCC4, KCNMA1, VANGL1, RPA1, CCNG2, SLC25A26, ATG5, EIF4ENIF1, DYNC2LI1, PPP3CA, ZNF184, CASKIN1, RNF128, TAF12, CLTC,
PHLDB2, MOB1A, BTBD1, OPN3, ATG2B, PSMD1, CLASP2, PAIP2, NUBPL, LUC7L2, TTC9, SHTN1, TBC1D24, MSH6, ACTR6, GATAD2A, BRD3, YWHAQ, INTS3, PHF13, ZNHIT1, B3GNT1, KAZN, BBS10, ZNF425,
GSKIP, MBTPS1, MTMR9LP, MAP2K5, XRCC6, NYNRIN, MRPL51, CUL4A, TMTC3, HNRNPM, PPIP5K2, RAB4A, SSX2IP, NUDCD2, LYPLA1, SLC44A2, HAUS6, LINC00115, UFL1, NUP62, SIPA1L3, PPP6C, RAD18, GATC, VPS50
